# CPC019 A375 6H-BRD-K48803730-10.0

Organism: Homo sapiens
Source: Enrichr library LINCS L1000 Chem Pert
Set type: genes differentially expressed after treatment with a drug or compound
Resource: https://clue.io/

Up-regulated or higher (60):
ACBD3 ACSBG1 ADCY9 AFF1 AKAP13 ALDH1A3 ANKRD34C APMAP ARPC2 ATF1 ATP6V0A1 AURKA B9D2 BIN3 CALHM2 CALU CAP2 CCDC86 CD164 CD24 CDC14B CENPN COCH COPZ2 CORO1A
DKFZP434A062 DPF2 DTNA EIF2B3 ENPP1 EPS8 ESR1 GYPA HAVCR1 HLA-DRA IFT74 IGHM IL16 ITCH ITGA4 ITGB3 KAT8 MIF MTMR1 NALF2 NAV2 NOX4 NPBWR2 NPTN NR2F6
NR4A3 PCDHB17P PMPCA PNLIPRP2 PPP2R5D PSMG1 RAC2 RARB ST3GAL6 TMEM230

Down-regulated or lower (13):
- ARHGAP15 (Rho GTPase activating protein 15)
- ASGR2 (asialoglycoprotein receptor 2)
- BRCA2 (BRCA2 DNA repair associated)
- DPT (dermatopontin)
- EED (embryonic ectoderm development)
- HEG1 (heart development protein with EGF like domains 1)
- IFNA2 (interferon alpha 2)
- JPT2 (Jupiter microtubule associated homolog 2)
- NFKBIE (NFKB inhibitor epsilon)
- PRDM2 (PR/SET domain 2)
- RFX5 (regulatory factor X5)
- RUVBL1 (RuvB like AAA ATPase 1)
- XPNPEP1 (X-prolyl aminopeptidase 1)
